# cefotiam

Organism: Homo sapiens
Source: DSigDB
Evidence: expression signature from Connectivity Map microarrays

Down in HL60 cells (3):
CASP2 EIF5A LINC00273

Up in HL60 cells (2):
RNF6 SLC16A3

Down in MCF7 cells (7):
- NPIPB11 (nuclear pore complex interacting protein family member B11)
- NPIPB4 (nuclear pore complex interacting protein family member B4)
- TRMT2B (tRNA methyltransferase 2B)
- CFDP1 (chromatin remodeling protein CFDP1)
- NPIPB5 (nuclear pore complex interacting protein family member B5)
- NPIPB3 (nuclear pore complex interacting protein family member B3)
- LOC613037

Down in PC3 cells (51):
- ANP32A (acidic nuclear phosphoprotein 32 family member A)
- ATM (ATM serine/threonine kinase)
- ATP6V1A (ATPase H+ transporting V1 subunit A)
- ATP6V1C1 (ATPase H+ transporting V1 subunit C1)
- BCL2L1 (BCL2 like 1)
- CALR (calreticulin)
- CANX (calnexin)
- CCNE2 (cyclin E2)
- CLIC4 (CLIC family member 4)
- CLPTM1 (CLPTM1 regulator of GABA type A receptor forward trafficking)
- COPE (coat protein complex I subunit epsilon)
- CUL4B (cullin 4B)
- DDX3X (DEAD-box helicase 3 X-linked)
- DLG1 (discs large MAGUK scaffold protein 1)
- EXOC5 (exocyst complex component 5)
- FCF1 (FCF1 rRNA-processing protein)
- FKBP1A (FKBP prolyl isomerase 1A)
- GDI2 (GDP dissociation inhibitor 2)
- GLUL (glutamate-ammonia ligase)
- GSTM4 (glutathione S-transferase mu 4)
- HMGA1 (high mobility group AT-hook 1)
- IGFBP4 (insulin like growth factor binding protein 4)
- MAPRE3 (microtubule associated protein RP/EB family member 3)
- MET (MET proto-oncogene, receptor tyrosine kinase)
- MTMR1 (myotubularin related protein 1)
- PHLDA1 (pleckstrin homology like domain family A member 1)
- PHTF2 (putative homeodomain transcription factor 2)
- PKM (pyruvate kinase M1/2)
- PREPL (prolyl endopeptidase like)
- PRKDC (protein kinase, DNA-activated, catalytic subunit)
- PRP4K (pre-mRNA processing factor kinase PRP4K)
- PSEN1 (presenilin 1)
- PXN (paxillin)
- RAB6A (RAB6A, member RAS oncogene family)
- RDX (radixin)
- SCAMP1 (secretory carrier membrane protein 1)
- SEC23A (SEC23 homolog A, COPII component)
- SENP2 (SUMO specific peptidase 2)
- SEPTIN11 (septin 11)
- SKP2 (S-phase kinase associated protein 2)
- SLC16A1 (solute carrier family 16 member 1)
- SOS2 (SOS Ras/Rho guanine nucleotide exchange factor 2)
- SPAG9 (sperm associated antigen 9)
- TAB2 (TGF-beta activated kinase 1 (MAP3K7) binding protein 2)
- TAF9B (TATA-box binding protein associated factor 9b)
- TBL1XR1 (TBL1X/Y related 1)
- TLN1 (talin 1)
- TMED2 (transmembrane p24 trafficking protein 2)
- UBA6 (ubiquitin like modifier activating enzyme 6)
- UBE4B (ubiquitination factor E4B)
- YWHAE (tyrosine 3-monooxygenase/tryptophan 5-monooxygenase activation protein epsilon)

Up in PC3 cells (62):
RGS10 TWF1 APLP2 RHEB ENO1 EPS15L1 RPS10 COX5B NPEPPS FBXO11 MRPL52 RAB2A RPL37A EIF4B ERAP1 ATP6V0E1 ACAP2 HIRA TBL1X GRSF1 RPAIN FGFR2 PMCH HDGFL3 DHX29
MCL1 GUK1 ARG2 PGK1 MAGT1 EIF5B VDAC3 ATP2C1 ANKRD12 MCM9 EBP TRAM1 MARCKS TFG TXN SNRPE RPLP2 RPL38 ST3GAL6 RPL14 NUCKS1 HSP90B1 IER3IP1 CTSZ EEF1E1
CARMIL1 GGCX NOP14-AS1 AKT3 IK RPL27A RMND5B RPS11 TMCO6 EEF1D PRRC2C TCF3
